Gene set: CPC004 VCAP 6H-l 755507-10.0
Species: Homo sapiens
Database: Enrichr library LINCS L1000 Chem Pert
Set type: genes differentially expressed after treatment with a drug or compound
Resource: https://clue.io/

Up-regulated or higher (22):
- CACYBP (calcyclin binding protein)
- RAB27A (RAB27A, member RAS oncogene family)
- DERA (deoxyribose-phosphate aldolase)
- IDH2 (isocitrate dehydrogenase (NADP(+)) 2)
- APOC4 (apolipoprotein C4)
- GAR1 (GAR1 ribonucleoprotein)
- TAF1D (TATA-box binding protein associated factor, RNA polymerase I subunit D)
- EHD1 (EH domain containing 1)
- C1orf54 (chromosome 1 open reading frame 54)
- STK10 (serine/threonine kinase 10)
- FEZ2 (fasciculation and elongation protein zeta 2)
- ASMT (acetylserotonin O-methyltransferase)
- TBC1D31 (TBC1 domain family member 31)
- DAG1 (dystroglycan 1)
- APOE (apolipoprotein E)
- FERMT2 (FERM domain containing kindlin 2)
- ARL6IP4 (ARF like GTPase 6 interacting protein 4)
- DSG2 (desmoglein 2)
- NPRL3 (NPR3 like, GATOR1 complex subunit)
- HES1 (hes family bHLH transcription factor 1)
- ADSL (adenylosuccinate lyase)
- NAXD (NAD(P)HX dehydratase)

Down-regulated or lower (37):
- ACTB (actin beta)
- ADRA1A (adrenoceptor alpha 1A)
- ANKRD12 (ankyrin repeat domain 12)
- ANO10 (anoctamin 10)
- ARHGDIB (Rho GDP dissociation inhibitor beta)
- ARMC8 (armadillo repeat containing 8)
- ATP5MJ (ATP synthase membrane subunit j)
- BAZ2A (bromodomain adjacent to zinc finger domain 2A)
- BTD (biotinidase)
- BTN3A1 (butyrophilin subfamily 3 member A1)
- C2CD2 (C2 calcium dependent domain containing 2)
- CD84 (CD84 molecule)
- CD86 (CD86 molecule)
- CD8B (CD8 subunit beta)
- CES3 (carboxylesterase 3)
- CHD5 (chromodomain helicase DNA binding protein 5)
- CLOCK (clock circadian regulator)
- CNOT7 (CCR4-NOT transcription complex subunit 7)
- COL5A1 (collagen type V alpha 1 chain)
- CYLD (CYLD lysine 63 deubiquitinase)
- DTNA (dystrobrevin alpha)
- EPS8 (EGFR pathway substrate 8, signaling adaptor)
- ESR1 (estrogen receptor 1)
- EXT1 (exostosin glycosyltransferase 1)
- GPATCH3 (G-patch domain containing 3)
- GRK3 (G protein-coupled receptor kinase 3)
- GRM1 (glutamate metabotropic receptor 1)
- IFNA14 (interferon alpha 14)
- ITGB5 (integrin subunit beta 5)
- KLF9 (KLF transcription factor 9)
- LSR (lipolysis stimulated lipoprotein receptor)
- NPEPL1 (aminopeptidase like 1)
- OXCT1 (3-oxoacid CoA-transferase 1)
- REEP4 (receptor accessory protein 4)
- RPA1 (replication protein A1)
- RREB1 (ras responsive element binding protein 1)
- TERF2IP (TERF2 interacting protein)
